GSE162276_5_v_3_pparg_mouse
Mus musculus (genes given as human orthologs), Harmonizome dataset RummaGEO Gene Perturbation Signatures

hf c control mouse disease non alcoholic steatohepatitis diet high fat id pg liver vs hf/tzd ko hepatocyte specfic ppargamma hepatocytes nash tzd (rosiglitazone maleate) disease non alcoholic steatohepatitis diet high fat id pg liver (RummaGEO, )

Study: GSE162276
Link: https://rummageo.com/term-search?q=GSE162276
Set type: gene perturbation
Association: gene-gene perturbation associations by differential expression of genes across RNA-seq samples from NCBI GEO
Measurement: gene expression by RNA-seq

Decreased expression (1182):
NR4A1, FLOT1, BCL10, TMEM176B, SUSD3, GRWD1, ASAP3, SMARCC1, RTF2, PEX11A, DDX55, CCDC149, SAMD4B, ABHD16A, CCT2, TLNRD1, UNC119B, PLPP2, MAPKAPK5, TRAPPC3, MCM5, RUFY4, MS4A7, COL16A1, CD151,
MYBL1, ERP29, PARP14, CAP1, THAP4, CORO1B, DIO1, VNN1, ARFIP1, TDRP, NID1, KIF22, ZDHHC2, PARP3, TMEM43, MRE11, NR2F6, CDK1, URM1, TSC22D1, ANKRD9, MGAT1, MAPK3, RCN1, NRCAM,
MYD88, PI15, ASZ1, WASF1, RACGAP1, ATP2B1, MORF4L2, ACTR2, RASA2, GNG11, COL1A1, NCAPD2, CDK5RAP3, EPHX1, TMEM263, TUBA1B, KLHDC2, GABRD, MYO5B, NPEPL1, ARMC9, DUSP4, NEDD8, CRELD1, AREL1,
DEPDC1, CAMK2N2, GPX4, CTC1, IFNGR2, TBPL1, DYNLRB1, DAXX, GABRP, ERMP1, GRINA, MSRB3, LEMD3, PSAP, OSCAR, NRAS, ANXA2, CD47, ZNF423, PALS2, SGMS1, RLN3, QRFP, EIF6, TRIP6,
GINS2, RALGDS, CDKN3, PNPLA2, TMEM134, DBF4, TTC3, ACYP2, TFDP1, ACOT13, ELOVL7, PGM3, LRRC39, KAT2A, MED29, ZNF575, IGF2BP1, HMGCL, ANXA4, ATXN10, ENDOD1, LIG4, ERH, SLC13A3, SAMD9L,
BLOC1S2, EEPD1, TPGS1, CFAP161, CTDP1, BLVRB, ITGA5, SLC6A9, LMNA, PMM1, PFN1, DDX54, PITPNM1, RHOV, DDX39A, MCM6, MTMR3, PDRG1, GMEB1, FAM151B, FGF11, LINC02610, CTNNA2, TLR5, DUOX1,
ATP5MC2, NUDT18, CHMP6, KIAA2013, NR4A2, SPSB2, PPP1CA, KLF6, MFAP3L, CCR2, PAWR, OST4, ACADS, AAAS, SLC13A4, GTF2IRD1, RNPEP, SLC9A6, YWHAZ, SLC35F5, SH3TC1, TTK, PHLPP2, OLR1, HESX1,
KREMEN1, CHMP4B, JPT1, SENP3, ETS2, ARL6IP5, RHOG, MPP7, CTBP1, HSPB1, GNAI1, NCAPH2, GNG12, NUBP2, TPM1, STMN1, DCLK2, OIP5, DNASE2, ARF6, TGIF1, SEMA4B, GATC, RBPMS, EDA2R,
DAB2IP, TRRAP, GUK1, PGGHG, PLIN4, CDCA8, NECTIN4, INCENP, LMO2, YAF2, YPEL4, ZC3H12D, CBR3, HPS1, CDK5, NT5C2, GARS1, RASL11A, ELMO1, KIF20A, STT3B, CKB, EIF2S1, UCK1, SPATS2L,
TUSC3, TMED4, SLC19A3, GTPBP6, ACTR3, NLN, VCAN, DUSP3, GPX1, SERINC2, STAT4, CDC42EP5, LLGL1, DNMT1, SLC2A12, SEC13, ADAR, RHOA, LRSAM1, MAP1LC3A, IL27RA, MPDU1, PPP2R1B, CFD, TRAF3,
INO80E, TNKS, PSAT1, COA3, BTG1, SGSM2, FKBP1A, CENPF, KRT18, SLC52A2, SLC35F2, ARHGDIA, THEM6, GPR39, L3MBTL3, EHD4, SELENOF, MED9, ZNF22, HTRA2, HNRNPM, SLC18B1, PGS1, ARMCX3, SLC25A10,
TESK1, TNFRSF10B, RNF26, SDCBP2, NANS, CD72, LZTS2, CENPT, SLC16A6, GMPPA, NPNT, CHMP3, MRPL16, PPP4R1, IMP4, LIN37, DYNLL1, BNIP5, PROCA1, KBTBD11, UBTD1, TAX1BP3, DCAF15, PTRH1, HEXA,
PLA2G6, TRAPPC6B, FOS, S1PR2, CSTB, TMOD3, CA2, AIMP2, CATIP, FNDC10, CTSE, NACC1, ANKRD40, PGAP6, SLX4IP, SEMA5B, SLC39A7, TM4SF4, UBE2V2, INSYN1, RAD51B, IER5, ATOX1, CAAP1, PAQR7,
LIMK1, S100A11, FCGRT, FSTL1, RALA, ARL1, TRIM14, ADAMTS12, OSBPL3, TRIP10, RASL10A, GNAS, OTUD7B, HMCES, RRAS2, CHPT1, TMEM214, RSPH9, VPS29, ABHD4, CDC42BPG, FRMD8, ARSI, SLC16A3, SCAMP2,
TOMM34, IQSEC1, THOC5, RPH3AL, DTX4, B9D2, CIDEC, CGN, MANBA, SPARC, KDM2B, TEN1, CCN4, ACAA1, CCHCR1, CPNE1, CCNA2, RXRB, THNSL1, MAB21L3, AKTIP, H1-2, TM4SF20, KLHDC7A, TBCD,
MPRIP, IDH2, PITPNA, YWHAH, MLKL, COPS7A, H3C13, RNH1, ACSF3, NKX3-1, YKT6, PKP2, ANO10, TOP2A, ARL8A, C19orf33, VPS41, ITGA2B, PRPF19, STOM, PALMD, RUSC1, SYT12, MAN1B1, PLEKHB2,
PTP4A2, PRRG4, MPI, CXCL14, ICAM1, COMMD7, ISG15, PNLDC1, SRD5A3, MAP7D1, AJUBA, TRIM50, MCUB, THUMPD3, ADAM7, USP18, TBL3, MPG, ISYNA1, CAPN2, LAPTM4B, FNDC7, EIF4EBP1, TREX1, MACROD2,
OLIG1, FLOT2, TGM2, TACC3, HSDL1, DNAH1, CSK, PNRC1, SEPTIN2, SOWAHB, LGALS1, HR, MGST3, DDIT3, CAPNS1, CHDH, MFAP3, RHBDL1, LRRC14B, NUBP1, ZNF821, NUDT4, HIP1R, RAE1, ATF3,
EOGT, SLX4, FBXW4, ANKRD27, TNIP1, TMEM109, ALKBH4, RPS6KA1, PROS1, TIMP1, TPM2, FAM111A, RCOR2, SERGEF, FAM89A, SPC25, CHMP2B, RAB35, TMEM98, MAJIN, SHISA5, AREG, MKI67, SHCBP1, PDE6D,
THEMIS, CASZ1, TBCE, UNC13B, MAFK, PUS1, SCAND1, TBC1D20, PSMD8, C2CD4C, FYRD1, SERPINE1, GPD2, FBXW9, KNTC1, ELOVL1, SMARCD1, C9orf72, RPS27A, CHCHD6, MAPKAPK2, FAM110A, IVL, SUCLG1, TMEM50B,
ISCU, HP, PISD, DLGAP5, A4GALT, SPHK2, TMBIM1, REEP4, FEZ2, IER3, INTS3, PHC2, PLEKHA7, PIEZO1, SLC1A4, EIF3B, CLBA1, TNC, TNFAIP8, GALK2, LIPH, SMOX, SERPINA7, CDCA2, YWHAQ,
SCAMP5, CIC, MED31, NCAPG, P2RY14, RTN4RL1, RFC3, SRGAP2, FCRL2, BOK, EDN1, PPP2R2D, MYL4, FEN1, PPM1M, MLST8, IL4R, BMP8B, PPP2CA, AHNAK2, SPTBN4, TMEM150A, LGALS3BP, METTL27, TSPO,
ENTPD5, PTPN23, UCN, ABCC3, GNB1, CIDEA, MTMR6, IBTK, RNF213, MAD2L1, CAPN1, TMED9, MS4A2, RNF125, RELB, SAR1A, POU2AF1, SCYL1, SH3BGRL2, SNX6, CASTOR2, TEDC1, IARS2, ADORA1, SEPTIN9,
LRRC8B, ARFGAP3, CCL2, MYL6, UAP1L1, FNTA, DYRK3, FOXM1, ECH1, AGFG1, GTPBP2, SRXN1, FAM241A, ANO5, SMC4, RAD51, NT5C3A, MYO1C, ARHGEF3, CDIPT, ADORA3, NKD2, GALK1, CARNS1, TNFRSF12A,
DNASE1, ZFHX2, MRPL37, PDZRN3, SEPTIN11, DUSP22, ANAPC2, TUBB, FBN1, SPG7, CRYZ, GDF15, ABHD6, ATP9B, UNC5CL, AEN, PDE5A, MTHFR, CDC42SE1, KLF5, CYP21A2, LAMP1, SLC39A4, STIL, AGGF1,
AGK, SERPINH1, RTKN, TUBB6, SDF2L1, CDC42EP1, ZNF688, EIF4G3, TSPAN14, PBX4, EIF2D, C11orf16, C6orf141, OSTN, MCM2, GPX7, FAM241B, ITM2B, SCIMP, ARHGEF39, SPTLC2, SLC9A4, ACOT9, CRLF2, PLAC8,
WWTR1, RASSF4, CLIC4, WSB2, LCN2, LHX6, NEURL1B, PIP4K2C, IDUA, GATM, CAD, ANKRD1, PRR13, GRIP1, MDFIC, APOBEC1, SMIM14, TPP1, KDELR3, AURKB, DSN1, LTB, H6PD, FBLN2, KIF20B,
SLC3A2, POFUT2, GSS, HMMR, TSPAN17, ALS2CL, FAT1, COL4A2, TFE3, BLOC1S3, PLEKHA1, ARSB, ZSWIM7, MAST2, ZFPL1, TXNDC17, CCNB2, PRDX2, UNC119, RTN4, ESCO2, ZDHHC16, ARPC5, SPRYD3, RTKN2,
NSD2, CDCA3, SP5, CBR1, PRKAA1, WARS1, COL12A1, CMPK1, SAPCD2, TTF2, BTBD3, RAD51D, GSDME, ITGA2, FOXD2, ZNF513, UBE2N, RFC2, NCOA5, CLGN, ANXA7, SLC12A4, TLR9, SLC27A4, PACS2,
MTFR2, RAB5C, SLC23A2, ECI1, UBALD2, DERL3, HSF5, CXCL9, MAB21L4, EIPR1, UBE2D2, PPIL1, NEURL1, CASP2, CELA1, RSU1, PEPD, CFL1, CYREN, KCTD17, RHBDF1, BCL2L1, CALM3, SLC17A5, MECR,
CD276, ATP6V0C, CRB2, GATAD2A, SLC48A1, STMP1, THBS1, JAK3, HPX, TUBA1A, GABARAP, PDIA3, MPP1, RNF44, DHX38, GCNT1, DNAJC10, CCM2, FBXL19, MTHFSD, CLSTN3, RPN1, INPPL1, ADCK5, GDE1,
CTPS1, IPO13, KIF26B, SLC25A33, TPD52, LY6D, AKR1A1, BTG2, CLPTM1, SORBS1, TC2N, LAT2, COQ7, LRP10, COX19, HACL2, DNLZ, RAB3D, AP1S1, TRIB3, SYNPO, PFN2, C11orf96, KCTD3, PRC1,
ATP9A, GPX2, ALOX5, ASNS, SLC17A9, KCNN4, FOSB, STAT5A, TCEAL9, TARS2, SHISA4, SNRPA1, SPG21, UNC45A, MFAP2, DEPP1, STX2, NUPR1, ZFAND2A, BBLN, SLC61A1, RBMS2, S100A6, CBLC, IPO4,
CIP2A, TAF6L, CLEC2L, DNTTIP1, LRRC20, MSANTD4, PON2, CC2D1B, ADGRV1, GAS2L1, GALNT2, CACNG7, HK2, FBXW11, YWHAB, NOL3, MAP2K1, SARS1, TBCB, PLK2, MFSD11, C6orf132, CA13, PC, SLC25A47,
TPM4, BDH1, VPS36, TLR2, RAB13, TGFA, TSPAN8, CLU, ADAMTS4, DNHD1, CD14, QRSL1, APEX1, COLGALT1, GADD45B, MAP4K3, UBE2S, KIF15, CDC42, FITM2, MICU2, GRK6, FIBP, ACP5, GTSE1,
METTL9, NOL6, TIMM10B, OTUD1, RNF212B, LDB3, MUC13, TRIM59, LOX, GNAI2, RHPN2, TLCD4, CTSZ, PF4, MYH7B, GABRG1, MAP4K4, PRMT2, MELTF, DPM2, TBC1D10B, KLC2, ITPA, SORBS2, PPA2,
ANLN, WWC1, MAEA, ZBTB42, HILPDA, DHX32, SEC11A, FOCAD, MAGED1, ARHGAP11A, SPIRE2, GPRC5B, CD81, GTF2B, DCAKD, ALYREF, ELF3, BCLAF3, HPCAL4, RP2, GPX8, TNFAIP2, NMT2, CCN1, IL34,
MVP, DDX28, OSBPL11, NUCB1, PTGER2, HPRT1, PGM1, GAL3ST1, SIKE1, TFF2, C6orf120, RCBTB2, PTGR1, NAGK, TAGLN2, ZDHHC17, PRMT2IP, ACAT1, SOWAHC, TAP1, NUDT9, DNAAF9, OCSTAMP, ACTB, ARMCX4,
CACNB3, MRPS18A, LPAR6, LSM1, AMDHD2, IFI27L2, LIAS, EPS8L3, IRF7, DUOXA2, RNF126, RTEL1, LAMB3, XAF1, LAMC1, MCRIP1, RHBDF2, RUNDC3A, SNRPC, CKAP2, VEGFD, NECTIN2, DUS1L, CEP55, FA2H,
LRFN3, GMPPB, ACTG1, APLP2, MTHFD2, TPBG, TUBB2A, RFXAP, UBQLN2, FOSL2, NUMA1, MIEF2, ANXA5, MAGEE1, NUF2, WDHD1, PRKCD, PRUNE1, PSMD10, ABHD11, CGREF1, TJP2, ENC1, MAZ, LONP1,
ARL2BP, PEDS1, UHRF1, RAP1B, GPRASP3, PMPCA, NR2C2AP, NPTN, ZNF782, ELANE, MRPS18B, NIPAL3, NUP62CL, AIDA, RHOD, UBD, TMEM176A, COMTD1, DCST2, BET1L, ADGRG2, TMCC3, ESPL1, CDC25A, EXOC3L4,
FXYD1, SLC39A13, COMMD9, PHOSPHO1, TSFM, MAP3K10, ARL4A, SLC16A13, ENOPH1, ARSA, TMED3, NFKB2, PDK4, SFR1, RANGAP1, CREB3L1, CCNB1, FLII, VANGL1, PHF13, MOGAT1, NAP1L1, CCR1, RELA, KRT8,
ATP6AP1, RASSF1, DIAPH3, PDP1, GPAT3, BSCL2, BCL3, PRSS16, ARPC2, FZR1, SLC38A10, ISG20, CCN5, CRIM1, BBIP1, NUAK1, TPX2, ARHGAP24, COL3A1, TREH, VMAC, TTLL12, FAM107B, MRPL45, GRHL3,
CHID1, MRPL17, DHX58, KNSTRN, FAM131C, ADPRS, NUDCD2, ALPL, STAT1, BECN1, USP20, PCP4L1, PAPSS1, DYNC1I2, NSUN4, MROH1, CPNE2, MX1, CNDP2, CROT, TRIP13, MYH9, REX1BD, SUGP2, LOC728392,
EEIG1, PXYLP1, MUC1, SESN2, MTHFD1L, TMEM106C, FRMD6, PPP1R12C, DET1, RRAGA, SACK1B, ZNF385A, PUSL1, TDRD7, RTP4, TMEM200C, G6PC1, HELLS, ATP6V1C2, CXCR5, ADAMTS16, TMEM120A, SLCO3A1, CTTN, CLN6,
CNPY4, THADA, COQ2, PLCL2, CCND3, DAW1, COL1A2, AP3S1, INAVA, PICK1, FITM1, MS4A4A, WDR1, AP2A1, CDK2AP1, ADCY6, SUMF1, GNL3L, SAE1, CISD3, RCC2, CTNNA1, SNX24, SRSF6, SRRT,
PIGP, MMP13, TGFB2, AGRN, CDC20, DUOXA1, VEGFB, PCSK6, TPRN, TMEM127, DDHD2, UROS, ARPC3, SLC2A10, RHOF, C1orf216, MAPKAPK3, VEGFC, GOLM2, COX15, HMGB3, GPATCH3, THG1L, PPP2R2A, TALDO1,
TMEM140, COL5A2, CHKB, RCE1, EDARADD, C1QTNF6, ARID5A
